Organism: Homo sapiens
Source: CM4AI KOLF21J CRISPRi Gene Perturbation Atlas, Harmonizome

Up-regulated genes (299):
A1CF, AASDHPPT, ABCA8, ABCC9, ABHD15, ABRA, ACER1, ACTL8, ADGRG1, ADH4, ADHFE1, ADRB3, AIMP1, AKAP9, ALOX15B, ALPG, ANKRD30A, AQP10, AQP4, ARHGAP40, ARRDC3, ART4, ASB17, ASB5, B3GNT2,
B4GALT6, BAIAP2L2, BAIAP3, BDP1, BEND2, BHLHA15, BLACAT1, BLNK, BRCC3, BRD10, BTK, BTN1A1, C17orf100, C17orf113, C1GALT1C1L, C1orf87, C8orf74, CABP4, CALR3, CAPSL, CARMIL3, CD6, CDKN2B, CDV3, CFAP144,
CFH, CGB3, CHM, CIMIP4, CLEC18A, CLEC2A, CLRN1, CMSS1, CNR1, CNR2, CNTF, COG5, COLEC11, CPZ, CRIPT, CRLF2, CRYBB3, CXCL2, CXCR4, CYP27B1, CYP2A13, CYP2C19, CYP2C8, DDX52, DEFA5,
DKKL1, DLGAP1, DOCK3, DPPA2, DRC4, DSPP, EBF2, EIF2A, ELF4, EMD, EMILIN1, ERICH2, ERVMER34-1, ETNPPL, F13A1, FAM25C, FETUB, FHL5, FIS1, FITM1, FLOT1, FOXL2, FYCO1, GAD2, GAL3ST2,
GATA5, GIMAP4, GJA4, GLRB, GLT6D1, GNAQ, GPAT3, GPR137, GPR162, GPR179, GRK7, GUCY1A1, HAMP, HAO2, HAVCR2, HES4, HESX1, HEY1, HHEX, HLF, HPX, HSPA12A, ICAM2, IFIT1B, IGFL3,
IGFL4, IL21R, KATNBL1, KCNE4, KLHL31, KLK11, KMT5A, LANCL3, LGR5, LGSN, LKAAEAR1, LRRC15, LRRC36, LRRC55, LTF, LY96, LYG2, LYVE1, M6PR, MAMLD1, MAP2K2, MC5R, MEOX1, MIMS1, MINK1,
MMP12, MORC1, MROH5, MS4A18, MS4A6E, MST1R, MYO1G, NAT2, NDNF, NDUFAF8, NELFE, NEUROD2, NNMT, NOTUM, NOX3, NOXRED1, NR1I3, NRSN1, NT5C1B, NUDT5, OAZ3, OIT3, OLFML1, OPTC, OR8D4,
ORM2, PAG1, PANK2, PAQR9, PARP3, PAX7, PCDHGB5, PKD2L1, PLET1, PLP1, PNLIPRP1, PNMA8C, PPIB, PPIP5K2, PRAP1, PRKAB2, PRKG1, PROC, PRODH, PROK1, PRR29, PSMG3, PTGER3, RAB1B, RAB3IL1,
RBM46, REP15, RETNLB, RFPL2, RGN, RGPD2, RHCE, RNF170, ROPN1B, RPL11, RPL12, RPL13, RPL24, RPL28, RPS11, RPS16, RPS2, RPS28, RRH, RSPH10B2, SAMD11, SBF2, SCIMP, SERF2, SHC2,
SHH, SHISA3, SHISA8, SLC22A5, SLC2A2, SLC2A5, SLC32A1, SLC34A1, SLC38A3, SLC45A2, SLC6A3, SLC9A2, SMC3, SMIM45, SMOC1, SNX31, SOX14, SOX18, SPATA45, SPHKAP, SPINK4, SPINT3, SPMIP3, SSR2, SYT16,
TAC3, TAL2, TBC1D9, TCAF1, TCAP, TCIRG1, TCL1B, TERF2IP, TGIF1, TGM7, THPO, TIGD4, TIMD4, TIPE2, TMEM235, TMPRSS11F, TMT1B, TNFAIP3, TNFSF13, TPBGL, TRAK1, TSPAN16, TTBK1, TTC21A, TTC29,
TTLL11, TTPA, TUBB3, TXNL4A, TYW5, UBA7, UBFD1, UCHL5, UGT1A8, UTF1, VAV2, VSIR, VSX2, ZAR1L, ZBED6, ZMYND12, ZNF181, ZNF540, ZNF554, ZNF596, ZNF790, ZNF835, ZNF891, ZP2

Silenced gene: NOA1
